# LJP006 HS578T 24H-dasatinib-10

Organism: Homo sapiens
Source: Enrichr library LINCS L1000 Chem Pert
Set type: genes differentially expressed after treatment with a drug or compound
Resource: https://clue.io/

Up-regulated or higher (119):
ABCG1 AIM2 AKR1C1 AKR1C2 AKR1C3 ALDH3A2 ALOX5 ALOX5AP ANXA4 ARG2 ARHGEF3 ASS1 BCL11A BCL6 BTG2 C1RL C7 CA11 CAMK2N1 CASP8 CCNG2 CD14 CD58 CDC25B CEACAM6
CEBPD CFB CFD CHI3L1 CHN2 CHRDL1 CLC CLIC5 CLPX COL4A5 COLEC12 CPVL CTSG CXCR4 DENND1B DIAPH2 DUSP4 DUSP6 ETV1 EVI2A EVI2B F12 F13A1 FCGR2A FCGR3B
FGFR2 FZD5 GBP2 GDF15 GMFG GPNMB H2BC5 HAL HMGN4 HOXD1 HPGD IGFBP2 INSIG1 ITM2C KIZ LDLR LMO3 LMO4 LPAR6 LY6E MAF MAFB MAN1A1 MS4A3 MTSS1
MX2 N4BP2L1 NEU1 NMRK1 NPIPB3 NPTX2 NR4A2 NUPR1 PERP PGAP1 PLEKHA5 PLLP PRUNE2 PTGDS PTMS PYCARD RAB29 RCBTB2 RFX5 RGCC ROBO1 S100A8 SCAMP1 SDCBP SELENOP
SERPINF1 SH3BGRL SIK1 SLC67A1 SOD2 SPON2 SULT1A1 TBC1D8 TDO2 TFAP2C TNFSF10 TPP1 TRIB3 TSC22D3 TWIST1 VAT1 VAV3 XIST ZHX2

Down-regulated or lower (80):
- NUP98 (nucleoporin 98 and 96 precursor)
- TAGLN (transgelin)
- MYCBP (MYC binding protein)
- MCM2 (minichromosome maintenance complex component 2)
- PAICS (phosphoribosylaminoimidazole carboxylase and phosphoribosylaminoimidazolesuccinocarboxamide synthase)
- PRSS23 (serine protease 23)
- PRDX1 (peroxiredoxin 1)
- DONSON (DNA replication fork stabilization factor DONSON)
- POLE2 (DNA polymerase epsilon 2, accessory subunit)
- SMAD7 (SMAD family member 7)
- FHL2 (four and a half LIM domains 2)
- F3 (coagulation factor III, tissue factor)
- MCM5 (minichromosome maintenance complex component 5)
- VCL (vinculin)
- MYBL1 (MYB proto-oncogene like 1)
- MAFF (MAF bZIP transcription factor F)
- ZBTB38 (zinc finger and BTB domain containing 38)
- ABLIM1 (actin binding LIM protein 1)
- RRM2 (ribonucleotide reductase regulatory subunit M2)
- DDX3Y (DEAD-box helicase 3 Y-linked)
- IGL (immunoglobulin lambda locus)
- PCNA (proliferating cell nuclear antigen)
- KRT7 (keratin 7)
- THBS1 (thrombospondin 1)
- SERPINB2 (serpin family B member 2)
- RFC2 (replication factor C subunit 2)
- TUBB (tubulin beta class I)
- INHBA (inhibin subunit beta A)
- MICAL2 (microtubule associated monooxygenase, calponin and LIM domain containing 2)
- SACS (sacsin molecular chaperone)
- MACF1 (microtubule actin crosslinking factor 1)
- SCGB2A2 (secretoglobin family 2A member 2)
- KLC1 (kinesin light chain 1)
- CEMIP2 (cell migration inducing hyaluronidase 2)
- EDN1 (endothelin 1)
- CSRP2 (cysteine and glycine rich protein 2)
- TMEM47 (transmembrane protein 47)
- CLIC3 (CLIC family member 3)
- TPM1 (tropomyosin 1)
- GLIPR1 (GLI pathogenesis related 1)
- FOSL1 (FOS like 1, AP-1 transcription factor subunit)
- CDC42 (cell division cycle 42)
- AKAP12 (A-kinase anchoring protein 12)
- CCN1 (cellular communication network factor 1)
- ZWINT (ZW10 interacting kinetochore protein)
- TPM2 (tropomyosin 2)
- SERPINE1 (serpin family E member 1)
- WDR1 (WD repeat domain 1)
- PLOD2 (procollagen-lysine,2-oxoglutarate 5-dioxygenase 2)
- CCND1 (cyclin D1)
- DTL (denticleless E3 ubiquitin protein ligase adapter)
- CNN1 (calponin 1)
- CLU (clusterin)
- ATP1B1 (ATPase Na+/K+ transporting subunit beta 1)
- CKAP4 (cytoskeleton associated protein 4)
- GINS2 (GINS complex subunit 2)
- RGS4 (regulator of G protein signaling 4)
- MCAM (melanoma cell adhesion molecule)
- IFRD2 (interferon related developmental regulator 2)
- SPARC (secreted protein acidic and cysteine rich)
- STMN1 (stathmin 1)
- PEX11A (peroxisomal biogenesis factor 11 alpha)
- TNFRSF12A (TNF receptor superfamily member 12A)
- GATM (glycine amidinotransferase)
- SAMD4A (sterile alpha motif domain containing 4A)
- TYMS (thymidylate synthetase)
- OXTR (oxytocin receptor)
- CRIM1 (cysteine rich transmembrane BMP regulator 1)
- CTPS1 (CTP synthase 1)
- CAV1 (caveolin 1)
- LGR5 (leucine rich repeat containing G protein-coupled receptor 5)
- EZH2 (enhancer of zeste 2 polycomb repressive complex 2 subunit)
- CCN2 (cellular communication network factor 2)
- GADD45B (growth arrest and DNA damage inducible beta)
- ALCAM (activated leukocyte cell adhesion molecule)
- DLC1 (DLC1 Rho GTPase activating protein)
- TM4SF1 (transmembrane 4 L six family member 1)
- GBP1 (guanylate binding protein 1)
- SUV39H1 (SUV39H1 histone lysine methyltransferase)
- COL5A1 (collagen type V alpha 1 chain)
